Organism: Homo sapiens
Source: Enrichr library LINCS L1000 Chem Pert
Set type: genes differentially expressed after treatment with a drug or compound
Resource: https://clue.io/

Up-regulated or higher (95):
- ABCA5 (ATP binding cassette subfamily A member 5)
- ACAD8 (acyl-CoA dehydrogenase family member 8)
- ACD (ACD shelterin complex subunit and telomerase recruitment factor)
- ADAM12 (ADAM metallopeptidase domain 12)
- AHCYL2 (adenosylhomocysteinase like 2)
- AKR1B1 (aldo-keto reductase family 1 member B)
- ALG12 (ALG12 alpha-1,6-mannosyltransferase)
- ALOX5AP (arachidonate 5-lipoxygenase activating protein)
- APOA1 (apolipoprotein A1)
- ATF1 (activating transcription factor 1)
- ATRX (ATRX chromatin remodeler)
- BMP3 (bone morphogenetic protein 3)
- C1orf116 (chromosome 1 open reading frame 116)
- CA4 (carbonic anhydrase 4)
- CAST (calpastatin)
- CCND2 (cyclin D2)
- CDH3 (cadherin 3)
- CDK5 (cyclin dependent kinase 5)
- CEP104 (centrosomal protein 104)
- COPZ1 (coat protein complex I subunit zeta 1)
- CTBP2 (C-terminal binding protein 2)
- CTNNAL1 (catenin alpha like 1)
- CTSS (cathepsin S)
- CXCL2 (C-X-C motif chemokine ligand 2)
- CXCR5 (C-X-C motif chemokine receptor 5)
- DDB1 (damage specific DNA binding protein 1)
- DECR2 (2,4-dienoyl-CoA reductase 2)
- DTNB (dystrobrevin beta)
- DVL1 (dishevelled segment polarity protein 1)
- DYRK2 (dual specificity tyrosine phosphorylation regulated kinase 2)
- EDA2R (ectodysplasin A2 receptor)
- EI24 (EI24 autophagy associated transmembrane protein)
- EIF2B3 (eukaryotic translation initiation factor 2B subunit gamma)
- EPHA3 (EPH receptor A3)
- EPHX2 (epoxide hydrolase 2)
- FERMT2 (FERM domain containing kindlin 2)
- HDAC6 (histone deacetylase 6)
- HFE (homeostatic iron regulator)
- HNRNPH3 (heterogeneous nuclear ribonucleoprotein H3)
- HSPG2 (heparan sulfate proteoglycan 2)
- HTR3A (5-hydroxytryptamine receptor 3A)
- HUWE1 (HECT, UBA and WWE domain containing E3 ubiquitin protein ligase 1)
- IDS (iduronate 2-sulfatase)
- IER3 (immediate early response 3)
- IGHMBP2 (immunoglobulin mu DNA binding protein 2)
- IL16 (interleukin 16)
- IMPG1 (interphotoreceptor matrix proteoglycan 1)
- INKA2 (inka box actin regulator 2)
- INO80B (INO80 complex subunit B)
- INVS (inversin)
- ITGA2B (integrin subunit alpha 2b)
- ITGB1BP1 (integrin subunit beta 1 binding protein 1)
- KAT8 (lysine acetyltransferase 8)
- KDM5B (lysine demethylase 5B)
- LINC01565 (long independently transcribed non-coding RNA 1565)
- LMO4 (LIM domain only 4)
- MAPK1IP1L (mitogen-activated protein kinase 1 interacting protein 1 like)
- MBOAT7 (membrane bound acylglycerophosphatidylinositol O-acyltransferase MBOAT7)
- MLEC (malectin)
- NALF1 (NALCN channel auxiliary factor 1)
- NFKBIB (NFKB inhibitor beta)
- NR0B1 (nuclear receptor subfamily 0 group B member 1)
- NR0B2 (nuclear receptor subfamily 0 group B member 2)
- NRF1 (nuclear respiratory factor 1)
- ODR4 (odr-4 GPCR localization factor homolog)
- P4HA2 (prolyl 4-hydroxylase subunit alpha 2)
- PARP6 (poly(ADP-ribose) polymerase family member 6)
- PKLR (pyruvate kinase L/R)
- PRAMEF11 (PRAME family member 11)
- PRPF18 (pre-mRNA processing factor 18)
- PSG3 (pregnancy specific beta-1-glycoprotein 3)
- PSMB1 (proteasome 20S subunit beta 1)
- PSMB4 (proteasome 20S subunit beta 4)
- RAD50 (RAD50 double strand break repair protein)
- RBKS (ribokinase)
- RNF34 (ring finger protein 34)
- SH3BP5 (SH3 domain binding protein 5)
- SMYD3 (SET and MYND domain containing 3)
- SYNRG (synergin gamma)
- TAF1A (TATA-box binding protein associated factor, RNA polymerase I subunit A)
- TANK (TRAF family member associated NFKB activator)
- TBC1D1 (TBC1 domain family member 1)
- TJAP1 (tight junction associated protein 1)
- TNFRSF9 (TNF receptor superfamily member 9)
- WASHC3 (WASH complex subunit 3)
- WNT7A (Wnt family member 7A)
- WSB2 (WD repeat and SOCS box containing 2)
- YME1L1 (YME1 like 1 ATPase)
- ZNF783 (zinc finger protein 783)
- ZNF787 (zinc finger protein 787)
- ZNF79 (zinc finger protein 79)
- ZNHIT2 (zinc finger HIT-type containing 2)
- ZNHIT3 (zinc finger HIT-type containing 3)
- ZNHIT6 (zinc finger HIT-type containing 6)
- ZSCAN12 (zinc finger and SCAN domain containing 12)

Down-regulated or lower (94):
- DUSP3 (dual specificity phosphatase 3)
- DCK (deoxycytidine kinase)
- TM9SF3 (transmembrane 9 superfamily member 3)
- REX1BD (required for excision 1-B domain containing)
- ARPP19 (cAMP regulated phosphoprotein 19)
- CHIC2 (cysteine rich hydrophobic domain 2)
- CRB1 (crumbs cell polarity complex component 1)
- CYP4B1 (cytochrome P450 family 4 subfamily B member 1)
- CDKN2D (cyclin dependent kinase inhibitor 2D)
- CRK (CRK proto-oncogene, adaptor protein)
- COQ8A (coenzyme Q8A)
- CILP (cartilage intermediate layer protein)
- ADCY2 (adenylate cyclase 2)
- KCNK5 (potassium two pore domain channel subfamily K member 5)
- PPFIBP2 (PPFIB scaffold protein 2)
- TMEM230 (transmembrane protein 230)
- LSR (lipolysis stimulated lipoprotein receptor)
- HBS1L (HBS1 like translational GTPase)
- EPB41L1 (erythrocyte membrane protein band 4.1 like 1)
- GULP1 (GULP PTB domain containing engulfment adaptor 1)
- STK10 (serine/threonine kinase 10)
- C11orf71 (chromosome 11 open reading frame 71)
- CREB1 (cAMP responsive element binding protein 1)
- BMP8A (bone morphogenetic protein 8a)
- BAZ2A (bromodomain adjacent to zinc finger domain 2A)
- PPP1R17 (protein phosphatase 1 regulatory subunit 17)
- ATP2A3 (ATPase sarcoplasmic/endoplasmic reticulum Ca2+ transporting 3)
- CCNC (cyclin C)
- SYPL1 (synaptophysin like 1)
- RPL39L (ribosomal protein L39 like)
- STAMBP (STAM binding protein)
- CEP135 (centrosomal protein 135)
- COCH (cochlin)
- IQGAP1 (IQ motif containing GTPase activating protein 1)
- GAPDH (glyceraldehyde-3-phosphate dehydrogenase)
- FFAR2 (free fatty acid receptor 2)
- ATP8A1 (ATPase phospholipid transporting 8A1)
- BNC2 (basonuclin zinc finger protein 2)
- CNOT8 (CCR4-NOT transcription complex subunit 8)
- CD58 (CD58 molecule)
- ARID3B (AT-rich interaction domain 3B)
- MYL9 (myosin light chain 9)
- AGAP2 (ArfGAP with GTPase domain, ankyrin repeat and PH domain 2)
- PRCP (prolylcarboxypeptidase)
- DHX9 (DExH-box helicase 9)
- ARTN (artemin)
- EGOT (eosinophil granule ontogeny transcript)
- STIMATE (STIM activating enhancer)
- ECD (ecdysoneless cell cycle regulator)
- CMAHP (cytidine monophospho-N-acetylneuraminic acid hydroxylase, pseudogene)
- ARMH3 (armadillo like helical domain containing 3)
- GRM4 (glutamate metabotropic receptor 4)
- BTD (biotinidase)
- PRKAR1A (protein kinase cAMP-dependent type I regulatory subunit alpha)
- ALDH18A1 (aldehyde dehydrogenase 18 family member A1)
- ALDH9A1 (aldehyde dehydrogenase 9 family member A1)
- EPRS1 (glutamyl-prolyl-tRNA synthetase 1)
- CFB (complement factor B)
- MAPKAPK2 (MAPK activated protein kinase 2)
- AKT1 (AKT serine/threonine kinase 1)
- TMEM267 (transmembrane protein 267)
- NAV2 (neuron navigator 2)
- AKR1C1 (aldo-keto reductase family 1 member C1)
- NOTCH1 (notch receptor 1)
- BABAM2 (BRISC and BRCA1 A complex member 2)
- ACRV1 (acrosomal vesicle protein 1)
- PPP4C (protein phosphatase 4 catalytic subunit)
- SPAG7 (sperm associated antigen 7)
- CASKIN2 (CASK interacting protein 2)
- CELF2 (CUGBP Elav-like family member 2)
- AGBL2 (AGBL carboxypeptidase 2)
- CCDC59 (coiled-coil domain containing 59)
- DAPK3 (death associated protein kinase 3)
- IL17RC (interleukin 17 receptor C)
- BEX4 (brain expressed X-linked 4)
- FNDC4 (fibronectin type III domain containing 4)
- GGA2 (golgi associated, gamma adaptin ear containing, ARF binding protein 2)
- B4GALT3 (beta-1,4-galactosyltransferase 3)
- EGFR (epidermal growth factor receptor)
- TMED10 (transmembrane p24 trafficking protein 10)
- CD7 (CD7 molecule)
- COLGALT2 (collagen beta(1-O)galactosyltransferase 2)
- DDX3X (DEAD-box helicase 3 X-linked)
- ABCE1 (ATP binding cassette subfamily E member 1)
- ATXN7L1 (ataxin 7 like 1)
- APOOL (apolipoprotein O like)
- DECR1 (2,4-dienoyl-CoA reductase 1)
- CYSLTR2 (cysteinyl leukotriene receptor 2)
- CALM1 (calmodulin 1)
- FGA (fibrinogen alpha chain)
- PPIA (peptidylprolyl isomerase A)
- H4C4 (H4 clustered histone 4)
- PRKAR1B (protein kinase cAMP-dependent type I regulatory subunit beta)
- AICDA (activation induced cytidine deaminase)

Gene list: CPC001 HA1E 24H-kf 38789-10.0
